# AA-39-BD24_0.01uM

Organism: Homo sapiens
Source: Harmonizome dataset NIBR DRUG-seq U2OS MoA Box Gene Expression Profiles
Set type: drug perturbation
Association: gene-drug perturbation associations by differential expression of gene following drug perturbation
Measurement: gene expression by RNA-seq

Dose=0.01uM, 2-Aminoethoxydiphenylborate, Inositol Triphosphate IP3 Receptor Antagonists;Gap junction modulators targeting ITPR2, ITPR3, ITPR1 (Novartis, 1598)

Increased expression (1):
SEMA4A

Link: https://pubchem.ncbi.nlm.nih.gov/compound/1598
